GSE110569 wt-vs-alb-SREBP-1a Mm Chip Liver
Homo sapiens, Enrichr library Diabetes Perturbations GEO 2022

Study: GSE110569
Set type: genes differentially expressed in disease samples or models against controls
Resource: https://appyters.maayanlab.cloud/#/Gene_Expression_T2D_Signatures

Up-regulated or higher (188):
ACACB ACLY ACMSD ACSL4 ACSS2 ADGRF1 AHCTF1 AHCY ALG11 ANAPC16 ANKRD49 APH1B AQP8 ARL5B ASNS ATP6V0D2 ATP6V1B2 AVPR1A BAIAP2 BCAP31 BET1 BHMT BRIX1 CALN1 CAMK1D
CCDC141 CDH1 CFI CHD7 CHKA CHORDC1 CLCC1 CLDN1 CLPX CNBP CNDP2 COA7 COQ5 COQ8A CPPED1 CRY1 CRYBG3 CTH CTSL CWF19L1 CYP17A1 CYP39A1 DDC DDX17 DESI2
DHRS9 DNAJB1 DPT ECT2 EHHADH ELOVL3 ESM1 ETNPPL FAABTP FAM185A FEM1C FGA FKBP4 FOXA3 FRS2 GAS2 GGA2 GLS2 GNAI3 GOT1 GPM6A GPR155 GRK5 GSTA4 GTPBP4
HACL1 HNRNPH3 HSD11B1 HSD17B13 HSP90AA1 HSPA4L HSPD1 ID1 IDO2 IGFBP1 INMT INSIG2 ISCA1 IVD KCNJ14 KRAS LBR LGALSL LMAN2L LNX2 LONRF3 LOXL4 LUC7L3 METAP1 MMD2
MME MRPL9 MTHFR MZT1 NFIL3 NIPAL1 NMRK1 NNMT NOL4 NOLC1 NOP56 NPAS2 NSFL1C ODC1 PAFAH2 PAPSS1 PCGF6 PCYOX1 PLA1A PLA2G12B PLIN5 PLPP2 PMVK PNPO POLR1C
PPARD PPP1CB PPP1R3B PPP1R3C PTGES3 PTTG1IP PURB PXMP4 QDPR RBBP9 RBP1 RHEB RHOBTB1 RIDA RORC RPP30 RPS6KB1 RRS1 RSAD2 SAMM50 SAR1B SDSL SETD3 SFXN1 SGK1
SGPL1 SIK1 SLC10A2 SLC16A5 SLC25A11 SLC25A17 SLC25A25 SLC27A5 SLC37A3 SLC39A4 SLC3A1 SLC41A2 SLC44A1 SLC45A3 SOCS2 SPIN1 SPOP STARD5 STXBP5L SYTL5 TAT TFF3 THUMPD3 TMEM260 TMEM64
TPI1 TRDN TTC14 TUBA8 UBE3A UBXN2A UNC119B UPRT UQCRB USP2 WDR70 WHR1 ZBTB16
